Organism: Homo sapiens
Source: Enrichr library LINCS L1000 Chem Pert Consensus Sigs
Set type: genes differentially expressed after treatment with a drug or compound
Resource: https://maayanlab.cloud/sigcom-lincs/#/Download

Up-regulated or higher (246):
KRT16, TTN, RFC3, PLK2, ARMCX2, CAST, CLDN8, KCNN2, SERPINB2, MRPL58, CANT1, MMP13, PCK1, GUCY1B1, NEFH, GOLPH3L, PPDPF, SULF1, CRIP1, CCNB2, ERG, PFKP, ADO, CDH5, NCK1,
RGS10, NOTCH3, TGM1, SEC14L1, HLA-DRA, SPRR1B, DIDO1, TACSTD2, S100A14, RGCC, KRT6B, CDK8, SERPINB3, PYCARD, TFF3, SLC2A5, GAS1, KLK10, JAG1, RXRA, BEX4, FANCG, PBK, ZMYM2, ZFP36L2,
SPRY1, CRIP2, TIE1, IGFBP4, COG2, INHBB, NHERF1, TLE1, ACO2, CLTB, AQP3, RPL39L, SPRR1A, SLC1A3, PSIP1, SYNPO, ESR1, PTOV1, LGALS2, CHST1, SCGB2A2, CLCA4, TIMP3, PDE4B, PJA2,
P4HTM, STOML2, OLFM1, THEM6, MALL, PON2, NFE2L1, MYCN, HLA-DPA1, SPARCL1, SYT17, CCDC86, CRABP2, VEGFA, CASP7, GALNT3, AGPAT5, EXOSC4, MICAL3, MATN2, OLFML2A, MAPT, BAX, NNMT, LRPPRC,
UBL3, BBOX1, UGDH, TUBB6, COL18A1, VLDLR, TCF7L1, MSMB, NXN, DNAJA3, GUCY1A1, FGFR1, S100A8, CP, UBAP2, S100A7, KRT17, CLU, KRT14, SLC7A1, FADS2, FASN, FJX1, MRPS7, ARMCX6,
TRIM16, NVL, NT5DC2, CLCA2, FBXL7, SPON1, IL1RAP, KAZN, ISOC1, TMEM45A, CDYL, PRC1, PCLAF, TAF4, PLK1, DAAM1, RGS1, PLA2G4C, NR2F2, MYO1D, SELE, BOLA1, ARHGAP29, TMEM177, POLG2,
IFT88, KRT6A, CALML5, SPATS2L, TCF4, KLK5, ZG16, OBSL1, CCL19, PCSK6, VWF, SORBS3, UGT2B17, ASXL2, REEP1, CD93, SPINK2, SLC19A1, MRPL57, TSPAN12, TFAP2C, DNAJC12, CXCL13, TNFRSF21, CAMK2N1,
NOL11, KLK7, MAP7, ENOPH1, CORO1A, NUP62, BCAM, EAF2, SAMD4A, MARCKS, WDR7, HOPX, CELSR1, FSCN1, C1R, EXOC7, CTNND1, ZEB1, STAR, CDC42EP4, CENPU, VCAM1, UPK3B, COL4A2, PIEZO1,
MMP10, RAMP3, PBX1, NUP85, MCM6, RUNX3, ERMP1, RPS4Y1, EGLN3, ANAPC1, SLC26A2, ITM2C, FASTKD1, PI3, KLK6, TPPP3, GPRC5A, ST6GAL1, SERPINB4, EFNA1, SMAD1, RAPGEF5, ABLIM1, PITPNC1, SLC2A4RG,
RARA, BASP1, KLK8, SPRR2B, KRT13, GSTA1, TXNDC9, TMEM131, PEG3, CDR2L, TFF1, MSLN, SERPINA3, PSPC1, FNBP1, MTUS1, MB, DSC2, MREG, MRPS16, ANGPT2

Down-regulated or lower (242):
PF4, CNBP, ZNF589, GNG11, MAGEA6, OGT, MAOA, SERPINA1, GABARAPL1, C3AR1, FPR1, MT1X, COL1A2, PDE10A, CHAC1, ERP29, EPHB2, P2RY13, XPO7, CXCL14, OSTF1, GATM, UCHL1, LGR5, ANK3,
RTN3, HAUS2, CST3, MAGEA12, RGS4, FOS, YWHAZ, LPIN2, FOXG1, PSMB8, GGH, VCAN, TNFSF13, RBP4, ATP1B3, SH3BGRL3, RBBP8, IFI44L, NPL, PRDX2, NCF2, FXYD2, OLR1, IFITM1, PLCB4,
SSX1, SRSF5, ACOT9, PCSK5, TLR4, STUB1, CD59, IFITM3, IFITM2, GGPS1, MMP1, IL17RB, KCTD5, SPINK1, CHIC2, PLAUR, MSL1, DCBLD2, GTF2H5, TOMM20, DPYD, ANKRD11, IFI30, ENAH, TOMM34,
AKR1B1, TRA2A, PPP3CA, TNFAIP2, TSPAN4, TMT1A, POLR2I, OASL, TRIM2, EIF5A, TCIRG1, TFPI, INA, RELN, BST2, VNN1, CPM, KLF5, TMBIM6, TCL1B, VASP, MN1, DPP4, LRRFIP1, DMBT1,
UBE3C, STXBP2, FGB, KRAS, SERINC3, LYN, IFI6, PGGHG, DSTN, CEMIP2, STT3A, GFPT2, CTSZ, CEACAM6, CTSS, ADD3, GLIPR1, GLRB, TMEM47, FHL1, C4BPA, ATP2B1, CYBB, ANXA1, AMIGO2,
IL7R, ASPH, ACTR2, TAC1, PRKCB, FCGR2C, CASP2, AP1S2, MPP1, IFI27, FCN1, PCDH9, ZBTB18, ACTG2, ALOX5, HACD2, R3HDM4, FGG, REG3A, EIF3G, ARPC3, COCH, TMBIM1, AIDA, IRAK3,
NUTF2, TGFBI, EFEMP1, CMPK1, MAGEA3, MAP1LC3B, APLP2, MICB, ODAM, ACP5, XK, PDIA3, F3, LGALS3, FGR, FCGR2A, KRT7, EREG, IARS2, EIF2S3, LPXN, RNF128, CEMIP, HSD17B11, HNRNPH1,
ACTB, TXNIP, RBM3, CTSC, IGF2BP3, TKT, REG1A, CSRP2, RCN1, MFSD1, PTGER2, MGAM, MET, VNN2, SLC11A1, SSR3, CFD, HNRNPL, C5AR1, ADA2, DNASE2, IGFBP6, SCG5, CDKN1A, MAPK13,
XAF1, GNAS, CD52, TFCP2L1, YWHAB, FKBP5, GADD45B, E2F2, G3BP1, PLS1, ANPEP, ALDH2, TNFRSF11B, PDGFC, COL1A1, TPBG, TNFRSF1B, CLEC7A, IFI16, ZNF91, AQP9, LTA4H, PLBD1, HPRT1, FOLR1,
FYB1, IFIT3, CTSE, MMP7, KIF5C, NRGN, RBM34, TCL1A, OAS2, MAGEA1, LCP1, LPL, ACSL5, PICALM, ZNF654, IFRD2, NLRP2

Gene list: Pancuronium
